Organism: Homo sapiens
Source: Enrichr library HDSigDB Human 2021
Set type: gene signatures collected for Huntington's disease research
Resource: https://www.hdinhd.org/

Genes (348):
ABI2, ABLIM1, ACAT2, ACSL6, ACTC1, ACTN1, ACY1, ADAM9, ADD1, ADGRG1, AGAP1, AGFG1, AHNAK2, AHSA1, AHSG, AIMP1, ALDOA, ALDOC, ALG2, ALG9, ANGEL2, APOBR, APP, AQP4, ARF5,
ARHGAP26, ARMC6, ARRB1, ASPA, ASPHD2, ATP5PD, ATP6V0C, ATP6V1A, AXL, BATF, BAX, BCL2L13, BCLAF1, BLOC1S5, BRK1, BSN, BTD, CA8, CACNA1G, CACNA2D2, CADM2, CADM3, CADM4, CAMK2D, CARHSP1,
CBS, CBX1, CC2D1B, CCDC92, CCSAP, CD38, CD99L2, CDC42, CDH13, CDK19, CDK8, CHCHD6, CIAPIN1, CKMT1A, CKMT1B, CLPB, CLSTN1, CLVS1, COPE, COPS8, CRK, CRYZ, CRYZL1, CRYZL2P, CSNK2A1,
CSNK2A3, CSTF2, CX3CL1, CYB5B, DAG1, DBI, DBN1, DBNL, DCTN4, DCTN6, DCUN1D2, DDX6, DENND11, DGKZ, DLG3, DNAJA1, DNAJA3, DNAJC6, DNPH1, DPYSL4, DPYSL5, DYNC1I2, DYNLT3, DZIP3, EDEM2,
EEF1D, EIF1, EIF3C, EIF3CL, EIF4E, EIF4H, ELF3, EML1, ENDOD1, EP300, EPHA1, ESYT2, ETHE1, EXOG, FABP5, FABP5P3, FAM120A, FAM162A, FAM169A, FBXL19, FBXO3, FGG, FLOT2, FNDC3B, FTL,
FUS, FYCO1, G3BP2, GAD2, GDA, GDAP1L1, GET3, GIT1, GLS, GNAI1, GNG10, GPATCH4, GPC1, GPSM1, GRID2, GRK2, GRM4, GSKIP, H2AX, H2AZ1, H2AZ2, H3-3A, H3-5, H3C13, H3C14,
H3C15, HACL2, HAGH, HAUS1, HINT1, HIP1R, HMGB1, HMGB2, HMGCS1, HNRNPA1, HNRNPA1L2, HNRNPA1L3, HNRNPA2B1, HNRNPA3, HNRNPF, HNRNPK, HOOK3, HSPG2, HTRA2, IGF2BP3, IGSF11, IGSF8, IMMT, IQSEC2, ISY1,
ISY1-RAB43, KCNAB2, KCTD12, KGD4, KLHL22, LIN7A, LLGL1, LPCAT4, LRP2, LSM12, LURAP1, LXN, LYRM4, M6PR, MAGEE1, MAP3K15, MARK3, MEF2D, MFF, MFSD6, MLXIPL, MPP3, MRPL24, MRPS14, MSRA,
MTSS2, MYADM, NAE1, NAXD, NCDN, NCOR2, NDUFB4, NFASC, NME3, NR2C1, NRBF2, NSDHL, NT5C, NTRK2, NUP153, NUP35, OGFRL1, PALM2AKAP2, PAPSS2, PARP12, PCDHA10, PCDHA13, PCMT1, PCP2, PCYT2,
PDXK, PDXP, PEA15, PGD, PGLS, PHACTR1, PHACTR4, PHYHIP, PICALM, PIN1, PLA2G6, PLEKHH1, PLIN3, PMPCA, PPP1R16A, PPP1R16B, PPP1R17, PPP1R2, PPP1R2B, PPP1R2P1, PPP2R2A, PPP6R1, PRELID3A, PRRC2A, PRUNE2,
PTRH2, PURA, PXMP2, QSOX2, RABIF, RAE1, RBM14, RBM14-RBM4, RBM5, RBM7, RBMS1, REEP4, RELL2, RHOA, RMDN3, RNF214, ROCK1, RPP14, RRAGA, RRAS, RSPH4A, RTN3, RTN4, S100B, SCRN1,
SDC3, SEC13, SEC22B, SEPTIN3, SERPINA3, SET, SETSIP, SF1, SHANK1, SIRPA, SIRPB1, SIRPG, SLC44A1, SLC8A2, SLIRP, SLITRK2, SLTM, SMARCE1, SMC5, SNAP91, SNCB, SNRNP40, SNRPG, SNRPGP15, SOWAHB,
SPAG7, SPAG9, SPG21, SPOUT1, SPTBN2, SRR, SRSF3, STXBP6, SV2C, SYT12, THRAP3, THY1, TLE5, TMEM106B, TMEM169, TMEM266, TMEM9B, TNS2, TNS3, TPM1, TRA2A, TRMT1L, TSPAN2, TTLL12, TUBB4A,
TWF2, TXLNG, TXNRD2, UBE2L3, UBE2L5, UCHL1, UNC119B, UPF3B, UROS, VAMP3, VAPA, VCAN, VGF, WIPF1, XPR1, YAP1, YWHAG, ZBTB18, ZGPAT, ZNF236, ZNF334, ZSWIM8, ZYX

Gene set: Down-regulated Soluble Proteins In Cerebellum Of 8 Wk R6/2 Mice PXD004973
